Organism: Homo sapiens
Source: Enrichr library LINCS L1000 Chem Pert
Set type: genes differentially expressed after treatment with a drug or compound
Resource: https://clue.io/

Up-regulated or higher (94):
ABCC8, ADH5, ANK2, ANKRD12, ANO1, ANO2, APEH, AQP8, ARL4D, ARTN, ASAP3, ASRGL1, ATF4, ATP2C1, B3GALT1, BABAM2, BAZ2A, BMP15, BNC2, C5, CACNA1I, CALML4, CASKIN2, CASP10, CD24,
CD3G, CD81, CD8B, CDHR1, CDKN1C, CEACAM1, CENPM, CFAP298, CHI3L1, CLCA2, CLDN7, CLN3, CLPP, CNNM3, CPS1-IT1, CRB1, CREBZF, CRIM1, CROCC, CYB561, CYLD, CYP3A43, DENR, DLGAP4, DNAAF2,
DNAJC2, DOCK6, DUSP1, EHD1, EP300, EPS8, EPS8L1, ERLIN1, FAM234B, FAT1, FPGS, FUT3, GATA3, GCAT, GLP2R, GP2, GPRASP3, GRID2, HEBP2, HNRNPH2, IFNA2, ITGB3, KLHL21, LDB3, MNAT1,
MST1R, MYLK, NOC2L, NPBWR2, NPRL2, NR2F6, NUP93, PMP22, PMPCA, PNLIPRP2, POLD4, PPIG, PTK2B, RAB27A, RPAP1, ST3GAL6, URI1, WDR26, WWC2

Down-regulated or lower (80):
ACOX1, ADCK2, ADO, ANAPC5, APBA1, APOE, ARHGAP19, ARIH1, ATP6V0A1, ATXN2L, AVEN, BGN, BMP10, BRD3OS, BRD4, C1orf35, CCDC30, CDC16, CDC25B, CLDN15, CORO1A, CPSF7, CYP51A1, DECR2, DHX29,
DMWD, DNAJB5, EHD2, EPOR, FAM120A, FBXO24, FRMPD4, GAPDH, GGT1, GLRX, GNAI3, GP9, GPR135, GRIA3, HBS1L, HSPG2, HTR5A, IQSEC3, ITGA4, ITGB5, ITIH4, ITPR1, JAK2, KAT8, KIF18B,
KRT31, LDB1, LEPR, LSM14A, MAFF, MAGI1, MARS1, MFNG, MLEC, NPAS2, NPEPL1, NPHP4, NPR1, NPRL3, PHC1, PKLR, PRDM2, PRR14, REEP4, RELB, RPA1, RREB1, SHTN1, SOS2, TAF4,
TBC1D1, UBR7, UGDH, YRDC, ZKSCAN5

Set: CPC006 OV7 6H-BRD-K94325918-10.0
